Organism: Homo sapiens
Source: Harmonizome dataset LINCS L1000 CMAP Signatures of Differentially Expressed Genes for Small Molecules
Set type: small molecule perturbation
Association: gene-small molecule associations by differential expression of gene following small molecule perturbation
Measurement: gene expression by L1000 assay

Increased expression (75):
- 1060P11.3
- ABCG1 (ATP binding cassette subfamily G member 1)
- ADAM12 (ADAM metallopeptidase domain 12)
- ADH1B (alcohol dehydrogenase 1B (class I), beta polypeptide)
- ADIRF (adipogenesis regulatory factor)
- ALDH5A1 (aldehyde dehydrogenase 5 family member A1)
- AQP3 (aquaporin 3 (Gill blood group))
- AUTS2 (activator of transcription and developmental regulator AUTS2)
- BEX4 (brain expressed X-linked 4)
- CALCRL (calcitonin receptor like receptor)
- CCL18 (C-C motif chemokine ligand 18)
- CCR7 (C-C motif chemokine receptor 7)
- CD24 (CD24 molecule)
- CGA (glycoprotein hormones, alpha polypeptide)
- COL11A1 (collagen type XI alpha 1 chain)
- CTSZ (cathepsin Z)
- DCN (decorin)
- DHRS2 (dehydrogenase/reductase 2)
- DUSP2 (dual specificity phosphatase 2)
- EFHD1 (EF-hand domain family member D1)
- ELMO1 (engulfment and cell motility 1)
- ERBB4 (erb-b2 receptor tyrosine kinase 4)
- ETS2 (ETS proto-oncogene 2, transcription factor)
- FAP (fibroblast activation protein alpha)
- FOLR1 (folate receptor alpha)
- GALNT12 (polypeptide N-acetylgalactosaminyltransferase 12)
- GFOD1 (Gfo/Idh/MocA-like oxidoreductase domain containing 1)
- H2BC8 (H2B clustered histone 8)
- HES1 (hes family bHLH transcription factor 1)
- HMGCS2 (3-hydroxy-3-methylglutaryl-CoA synthase 2)
- HMGN5 (high mobility group nucleosome binding domain 5)
- HOXA5 (homeobox A5)
- ID3 (inhibitor of DNA binding 3)
- ID4 (inhibitor of DNA binding 4)
- IGHM (immunoglobulin heavy constant mu)
- JADE3 (jade family PHD finger 3)
- KLF9 (KLF transcription factor 9)
- KMO (kynurenine 3-monooxygenase)
- KRT14 (keratin 14)
- KRT5 (keratin 5)
- LOC100505650
- MAP7 (microtubule associated protein 7)
- MARCKS (myristoylated alanine rich protein kinase C substrate)
- MCOLN1 (mucolipin TRP cation channel 1)
- MLLT11 (MLLT11 transcription factor 7 cofactor)
- MME (membrane metalloendopeptidase)
- MUC1 (mucin 1, cell surface associated)
- OPN3 (opsin 3)
- PAX5 (paired box 5)
- PDK4 (pyruvate dehydrogenase kinase 4)
- PER2 (period circadian regulator 2)
- PIP (prolactin induced protein)
- RPS5 (ribosomal protein S5)
- RSL1D1 (ribosomal L1 domain containing 1)
- RUNX3 (RUNX family transcription factor 3)
- SCGB2A2 (secretoglobin family 2A member 2)
- SERINC5 (serine incorporator 5)
- SH3BGRL (SH3 domain binding glutamate rich protein like)
- SH3YL1 (SH3 and SYLF domain containing 1)
- SKAP2 (src kinase associated phosphoprotein 2)
- SKIC8 (SKI8 subunit of superkiller complex)
- SLC16A1 (solute carrier family 16 member 1)
- SLC27A2 (solute carrier family 27 member 2)
- SLPI (secretory leukocyte peptidase inhibitor)
- SNX11 (sorting nexin 11)
- STC2 (stanniocalcin 2)
- TBC1D2B (TBC1 domain family member 2B)
- TBX2 (T-box transcription factor 2)
- TCF4 (transcription factor 4)
- TMEM47 (transmembrane protein 47)
- TPD52 (tumor protein D52)
- TSC22D3 (TSC22 domain family member 3)
- UGT2B28 (UDP glucuronosyltransferase family 2 member B28)
- USP7 (ubiquitin specific peptidase 7)
- VWA8 (von Willebrand factor A domain containing 8)

Decreased expression (46):
- AKR7A2 (aldo-keto reductase family 7 member A2)
- ANXA3 (annexin A3)
- CAPN2 (calpain 2)
- CCNB1 (cyclin B1)
- CCND2 (cyclin D2)
- CD44 (CD44 molecule (IN blood group))
- CDC20 (cell division cycle 20)
- CHI3L1 (chitinase 3 like 1)
- CLTB (clathrin light chain B)
- DKK1 (dickkopf Wnt signaling pathway inhibitor 1)
- FOSL1 (FOS like 1, AP-1 transcription factor subunit)
- FSTL1 (follistatin like 1)
- G0S2 (G0/G1 switch 2)
- GAPDH (glyceraldehyde-3-phosphate dehydrogenase)
- GNAS (GNAS complex locus)
- GPX3 (glutathione peroxidase 3)
- GREM1 (gremlin 1, DAN family BMP antagonist)
- IFI44 (interferon induced protein 44)
- IFI6 (interferon alpha inducible protein 6)
- LCN2 (lipocalin 2)
- LOXL2 (lysyl oxidase like 2)
- LSM5 (LSM5 homolog, U6 small nuclear RNA and mRNA degradation associated)
- MATN2 (matrilin 2)
- MCM3 (minichromosome maintenance complex component 3)
- MXRA7 (matrix remodeling associated 7)
- NUP85 (nucleoporin 85)
- PCLAF (PCNA clamp associated factor)
- PCP4 (Purkinje cell protein 4)
- PDLIM4 (PDZ and LIM domain 4)
- PHLDA1 (pleckstrin homology like domain family A member 1)
- PNKP (polynucleotide kinase 3'-phosphatase)
- POLR2L (RNA polymerase II, I and III subunit L)
- PRPF4 (pre-mRNA splicing tri-snRNP complex factor PRPF4)
- PTTG1 (PTTG1 regulator of sister chromatid separation, securin)
- RAD23B (RAD23 nucleotide excision repair protein B)
- RRM2 (ribonucleotide reductase regulatory subunit M2)
- SCG5 (secretogranin V)
- SERPINB1 (serpin family B member 1)
- SPP1 (secreted phosphoprotein 1)
- STUB1 (STIP1 homology and U-box containing protein 1)
- SVIL (supervillin)
- TNFRSF21 (TNF receptor superfamily member 21)
- TUBB2A (tubulin beta 2A class IIa)
- TUBB3 (tubulin beta 3 class III)
- TUBB6 (tubulin beta 6 class V)
- ZWINT (ZW10 interacting kinetochore protein)

Gene set: BRD-K92571446_WZ-3105_MDAMB231_24_h_0.04_um
